Organism: Homo sapiens
Source: Enrichr library LINCS L1000 Chem Pert
Set type: genes differentially expressed after treatment with a drug or compound
Resource: https://clue.io/

Up-regulated or higher (12):
MNAT1, ALDH18A1, CLPP, BABAM2, IPO7, OAZ2, NOX1, DICER1, CDC14A, C5, B9D2, BUB1

Down-regulated or lower (1):
TMCO1

Gene set: CPC001 VCAP 6H-vinblastine sulfate-10.0
